Gene set: BRD-K48654774_-666_HEPG2_6.0_h_10.0_um
Species: Homo sapiens
Database: Harmonizome dataset LINCS L1000 CMAP Signatures of Differentially Expressed Genes for Small Molecules
Set type: small molecule perturbation
Association: gene-small molecule associations by differential expression of gene following small molecule perturbation
Measurement: gene expression by L1000 assay

Increased expression (88):
1060P11.3, ADM, AQP3, AREG, ATF3, BEX1, BMP2, CCL20, CCN1, CCN2, CD55, CHIC2, CITED2, COL6A2, DEPP1, DLC1, EGR1, EGR3, EMP1, EPHA2, EREG, FHL2, FOS, FOSB, FOSL1,
FOSL2, FXYD3, GABPB1, GEM, HAPLN1, HBEGF, HCAR3, ID4, IER3, INHBA, JAG1, JUN, JUNB, KDM6B, KLF2, KLF4, LYZ, MAFF, MCL1, MGP, MT1E, MT1F, MT1G, MT1H, MT1HL1,
MT1X, MYC, NFIL3, NR4A1, NR4A2, NR4A3, P3H2, PDGFA, PDLIM5, PER1, PHLDA1, PHLDA2, PLAU, PLBD1, PLCB1, RGS4, RND3, S100A11, S100A12, S100A8, S100A9, SERPINA3, SERPINE1, SGK1, SIK1,
SINHCAF, SMAD3, SMAD7, SOX9, SPRY1, SPRY4, SRGN, STC2, STOM, TFPI, THBD, TNFRSF12A, ZFP36

Decreased expression (48):
- ITPR1 (inositol 1,4,5-trisphosphate receptor type 1)
- HSPA1A (heat shock protein family A (Hsp70) member 1A)
- MUC16 (mucin 16, cell surface associated)
- HSPA8 (heat shock protein family A (Hsp70) member 8)
- CCNF (cyclin F)
- DDX17 (DEAD-box helicase 17)
- DUSP3 (dual specificity phosphatase 3)
- SCGB2A1 (secretoglobin family 2A member 1)
- FAM30A (family with sequence similarity 30 member A)
- IGF1 (insulin like growth factor 1)
- TTC3 (tetratricopeptide repeat domain 3)
- PDZK1 (PDZ domain containing 1)
- DDX52 (DExD-box helicase 52)
- PTP4A2 (protein tyrosine phosphatase 4A2)
- TOX3 (TOX high mobility group box family member 3)
- METTL3 (methyltransferase 3, N6-adenosine-methyltransferase complex catalytic subunit)
- BRCA1 (BRCA1 DNA repair associated)
- IGHD (immunoglobulin heavy constant delta)
- TRAK2 (trafficking kinesin protein 2)
- PARP2 (poly(ADP-ribose) polymerase 2)
- DUSP22 (dual specificity phosphatase 22)
- CANT1 (calcium activated nucleotidase 1)
- BPIFA1 (BPI fold containing family A member 1)
- PNISR (PNN interacting serine and arginine rich protein)
- TFAP2A (transcription factor AP-2 alpha)
- SCNN1A (sodium channel epithelial 1 subunit alpha)
- FBXO9 (F-box protein 9)
- EIF5 (eukaryotic translation initiation factor 5)
- FASTKD5 (FASTK mitochondrial RNA regulator 5)
- SLC38A1 (solute carrier family 38 member 1)
- NRN1 (neuritin 1)
- BASP1 (brain abundant membrane attached signal protein 1)
- CHRDL1 (chordin like 1)
- TOP2A (DNA topoisomerase II alpha)
- PDE4DIP (phosphodiesterase 4D interacting protein)
- NDRG3 (NDRG family member 3)
- SPON1 (spondin 1)
- DNAJB1 (DnaJ heat shock protein family (Hsp40) member B1)
- KRT7 (keratin 7)
- RPS11 (ribosomal protein S11)
- LINC00342 (long independently transcribed non-coding RNA 342)
- AURKA (aurora kinase A)
- USP34 (ubiquitin specific peptidase 34)
- SORL1 (sortilin related receptor 1)
- SKP2 (S-phase kinase associated protein 2)
- C6orf62 (chromosome 6 open reading frame 62)
- NELL2 (neural EGFL like 2)
- KHDC4 (KH domain containing 4, pre-mRNA splicing factor)
